CRCGN014_HEPG2_3H:M19
Homo sapiens, Harmonizome dataset Carcinogenome Chemical Perturbation Carcinogenicity Signatures

benzyl-alcohol 39.6 um perturbation at 3 h in HEPG2 (Carcinogenome)

Set type: small molecule perturbation
Association: gene-small molecule perturbation associations by differential expression of gene following small molecule perturbation
Measurement: gene expression by L1000 assay

Increased expression (34):
HERC6 P4HTM MLLT11 BZW2 CBR3 CSK RPP38 TIMM22 CARMIL1 PNKP CEBPD PPARG CYCS ABCC5 DYNLT3 PEX11A GDPD5 HPRT1 CHMP6 HYOU1 CCNF CHEK2 TIMM17B AXIN1 SATB1
TEX10 UBE2L6 CORO1A TBP TIAM1 NOTCH1 DIPK1A ABCD3 USP6NL

Decreased expression (29):
- ZNF586 (zinc finger protein 586)
- SLC5A6 (solute carrier family 5 member 6)
- CNDP2 (carnosine dipeptidase 2)
- LDHD (lactate dehydrogenase D)
- MRPS2 (mitochondrial ribosomal protein S2)
- NT5DC2 (5'-nucleotidase domain containing 2)
- IARS2 (isoleucyl-tRNA synthetase 2, mitochondrial)
- TLR4 (toll like receptor 4)
- FGFR4 (fibroblast growth factor receptor 4)
- PPP2R3C (protein phosphatase 2 regulatory subunit B''gamma)
- PLK1 (polo like kinase 1)
- ZMIZ1 (zinc finger MIZ-type containing 1)
- GNAS (GNAS complex locus)
- GRWD1 (glutamate rich WD repeat containing 1)
- TES (testin LIM domain protein)
- SLC7A5 (solute carrier family 7 member 5)
- RALA (RAS like proto-oncogene A)
- AURKB (aurora kinase B)
- CCNH (cyclin H)
- STAT1 (signal transducer and activator of transcription 1)
- NRIP1 (nuclear receptor interacting protein 1)
- AZGP1 (alpha-2-glycoprotein 1, zinc-binding)
- TRIM66 (tripartite motif containing 66)
- ANKRD10 (ankyrin repeat domain 10)
- DACT1 (dishevelled binding antagonist of beta catenin 1)
- SMC4 (structural maintenance of chromosomes 4)
- LGMN (legumain)
- RNF40 (ring finger protein 40)
- NUSAP1 (nucleolar and spindle associated protein 1)
